Set: CRCGN016_MCF10A.TP53.M_24H:P01
Species: Homo sapiens
Database: Harmonizome dataset Carcinogenome Chemical Perturbation Carcinogenicity Signatures
Description: chlormadinone acetate 99.12 um perturbation at 24 h in MCF10A.TP53.M (Carcinogenome)
Set type: small molecule perturbation
Association: gene-small molecule perturbation associations by differential expression of gene following small molecule perturbation
Measurement: gene expression by L1000 assay

Increased expression (37):
S100A4, PDLIM1, UGDH, GLRX, NUCB2, FHL2, FKBP14, LPGAT1, GFOD1, EDEM1, IER3, DUSP4, C2CD2, SLC2A6, MLLT11, ALDOC, HSPA1A, PRR7, IL1B, DDX10, MAP3K20, GALE, ADAM9, HIF1A, MYH1,
INSIG1, TGFBI, LGMN, B3GAT3, CHD1, LONP2, ST6GALNAC2, TIMM22, DHRS2, ARHGAP22, CNPY3, ZC3H12A

Decreased expression (63):
ADRB2, CIAPIN1, OXCT1, TSC22D3, TSPAN4, NFIL3, PRR15L, PMM2, CD58, CDK4, GPR171, CD320, XPO7, OXA1L, COG2, TMED10, MTHFD1, VTI1B, PCCB, ACTR10, MCM3, DNAJA3, PLA2G2D, ATP5PB, UQCR10,
COQ6, PSMG1, THRAP3, CSTF2, ATP6V1D, PGAM4, NAP1L4, INTS3, LDHD, CIRBP, STMN1, TMA7, COQ9, INPP4B, RPA3, CDK1, WDR73, GNAS, EAPP, MYBL2, CD2, POLE2, PTPN14, ZNF16, TP53,
HADH, NUBP2, CCL18, UTRN, IVL, PIP5K1A, NELFCD, PTGDS, RGS2, ERH, PEX11B, RNF34, HLA-DRB1
